# BRD-K29395450_PIK-93_MCF7_24_h_0.12_um

Organism: Homo sapiens
Source: Harmonizome dataset LINCS L1000 CMAP Signatures of Differentially Expressed Genes for Small Molecules
Set type: small molecule perturbation
Association: gene-small molecule associations by differential expression of gene following small molecule perturbation
Measurement: gene expression by L1000 assay

Increased expression (28):
- SPP1 (secreted phosphoprotein 1)
- RFX5 (regulatory factor X5)
- MT1E (metallothionein 1E)
- CPE (carboxypeptidase E)
- MT1M (metallothionein 1M)
- COL9A2 (collagen type IX alpha 2 chain)
- EGFL6 (EGF like domain multiple 6)
- 1060P11.3
- CARMIL1 (capping protein regulator and myosin 1 linker 1)
- S100A10 (S100 calcium binding protein A10)
- FAS (Fas cell surface death receptor)
- MAGEA3 (MAGE family member A3)
- NKX3-1 (NK3 homeobox 1)
- EMP2 (epithelial membrane protein 2)
- SCUBE2 (signal peptide, CUB domain and EGF like domain containing 2)
- SLC39A8 (solute carrier family 39 member 8)
- SERPINE2 (serpin family E member 2)
- MAGEA6 (MAGE family member A6)
- NEAT1 (nuclear paraspeckle assembly transcript 1)
- RARRES2 (retinoic acid receptor responder 2)
- CCN1 (cellular communication network factor 1)
- SERPINF1 (serpin family F member 1)
- MT1F (metallothionein 1F)
- RHOBTB3 (Rho related BTB domain containing 3)
- RRAS2 (RAS related 2)
- CCL5 (C-C motif chemokine ligand 5)
- MAMLD1 (mastermind like domain containing 1)
- CRISPLD2 (cysteine rich secretory protein LCCL domain containing 2)

Decreased expression (19):
- ADD3 (adducin 3)
- ANXA1 (annexin A1)
- APOD (apolipoprotein D)
- ATP1A2 (ATPase Na+/K+ transporting subunit alpha 2)
- BID (BH3 interacting domain death agonist)
- BOP1 (BOP1 ribosomal biogenesis factor)
- CYC1 (cytochrome c1)
- EXOSC4 (exosome component 4)
- GRIA2 (glutamate ionotropic receptor AMPA type subunit 2)
- HOXB6 (homeobox B6)
- JAG1 (jagged canonical Notch ligand 1)
- LST1 (leukocyte specific transcript 1)
- LY6E (lymphocyte antigen 6 family member E)
- NR2F6 (nuclear receptor subfamily 2 group F member 6)
- PTP4A3 (protein tyrosine phosphatase 4A3)
- SLC1A4 (solute carrier family 1 member 4)
- SLC52A2 (solute carrier family 52 member 2)
- SOX9 (SRY-box transcription factor 9)
- TFAP2B (transcription factor AP-2 beta)
